# GSE165548 2 V 9 GEMCITABINE HUMAN

Organism: Homo sapiens
Source: Enrichr library RummaGEO DrugPerturbations 2025
Set type: genes differentially expressed after treatment with a drug or compound
Resource: https://rummageo.com/

Down-regulated or lower (8):
- HLA-DRA (major histocompatibility complex, class II, DR alpha)
- MINDY4 (MINDY lysine 48 deubiquitinase 4)
- PLEKHB1 (pleckstrin homology domain containing B1)
- CD52 (CD52 molecule)
- CPA1 (carboxypeptidase A1)
- PSORS1C1 (psoriasis susceptibility 1 candidate 1)
- ARHGDIB (Rho GDP dissociation inhibitor beta)
- CDSN (corneodesmosin)

Study: GSE165548
